Organism: Homo sapiens
Source: Enrichr library LINCS L1000 Chem Pert Consensus Sigs
Set type: genes differentially expressed after treatment with a drug or compound
Resource: https://maayanlab.cloud/sigcom-lincs/#/Download

Up-regulated or higher (248):
ADI1 AFP AK1 AK4 ALDH3A1 ALOX5AP AMDHD2 ANOS1 ANXA3 APOC1 AQP3 ARG1 B3GALNT1 BCAM BCAT1 BCAT2 BCHE BCL11B BEX1 BHLHE41 BIRC5 BMP4 BPHL BRIX1 BST2
BTG3 CA9 CACNA2D2 CACYBP CCNB2 CCNE1 CCNE2 CD320 CD3D CD7 CD74 CD8A CD9 CDC20 CDCA3 CDK1 CDKN3 CEACAM8 CELSR1 CHD3 CHGA CHGB CHST2 CLC CLGN
CMC2 CNPY3 COL4A5 COTL1 CRABP2 CSRP2 CST7 CTSB CTSW CUL2 CXCL14 DBF4 DDX3Y DEFA4 DENND1B DLGAP5 DNAJA3 DSC1 DUS1L EFHD2 EIF1AY ELAC2 ENO2 EPHA4 ESR1
FABP4 FABP5 FAT2 FBP1 FBXO11 FBXO9 FLG FLNC FST FZD10 GALNT1 GGH GLDC GNG12 GPRC5C GYG1 GZMK HAS2 HAUS3 HBD HERC5 HLA-DRA HOMER2 HPGDS IDE
IFI44 IFI6 IFIT1 IFRD2 IGLL1 IL1RAP IL1RN IL20RA IL7R INSM1 ISG15 ITGB2 JMJD6 KDM5D KIF20A KIF23 KIF5B KRT10 LAPTM4B LBH LEF1 LGALS3BP LGR5 LPAR2 LRIG1
LRP8 LSM4 LSP1 LY6E LYPD1 MAD2L1 MAP9 MBP MDK MEA1 MEIS2 MELK MFSD12 MGAT4A MICAL2 MMP9 MTRR MX1 MXRA7 NCAPH NDUFS8 NECTIN3 NEFH NELL2 NFATC3
NIP7 NOP56 NRIP3 NSG1 NUAK1 NVL NXN NXT1 P2RX5 P4HA1 PAK1IP1 PARP8 PBK PCNA PCOLCE2 PCP4 PCSK1N PDLIM3 PDPK1 PECR PEG10 PFKP PGC PLAT PLK1
PLP1 PMP2 PNKP POLE2 PPAT PPP1R13B PRKCA PRKCH PRKCQ PRPF4 PSPH PTP4A2 PVALB PXN RAD23A RBM34 RBP1 RCAN1 REEP1 RNPS1 RORA RUNX3 S100A12 S100A4 S100A8
SAMSN1 SIM2 SLC17A6 SLC25A32 SLC38A1 SLC4A4 SLC7A8 SMARCA1 SMYD2 SMYD3 SNAP25 SORL1 SOX13 SPAG5 SPOCK2 SPRY2 SRC SST STAT3 STUB1 TACC3 TBC1D8 TBC1D9 TEX30 TFRC
TGFB1 THAP11 TMC6 TMEM158 TNFSF4 TOB1 TOP2A TPM4 TRAPPC3 TRIB2 TRIP13 TSPAN13 TUBG1 TYROBP UBE2M URI1 WT1 XCL1 YEATS4 YRDC ZIC1 ZNF576 ZNF580

Down-regulated or lower (248):
COL14A1, ENPEP, ARMCX3, STAR, TFF3, AKR1C1, GLUL, KRT6B, DMBT1, AKR1C3, EPS8, ORC1, CREB3L2, APOLD1, FRY, CRYBG1, SULT1C2, RPS6KA2, THBS2, ADAMTS5, DST, SQSTM1, SEL1L3, PLCG2, CHPT1,
R3HDM4, CEACAM5, IMPA2, HERPUD1, CAV1, CCNG2, IRS2, COPA, TFPI, BLNK, MMP1, ZEB2, UGT8, CAV2, PSAP, GSTP1, OLA1, INSR, TCF7L2, SLC6A14, COG5, CX3CL1, HTATIP2, CD200, ANKRD10,
DUSP1, PDK4, CALHM2, SERPINB5, S100P, CD40, DLD, WFDC2, RPL10A, TXNIP, SEMA6A, PRKACB, HMGCS2, SHC1, LGALS4, PDZK1IP1, RPL11, PLAU, CEACAM6, MUC2, SWAP70, NCOA4, TM9SF3, RCBTB2, VNN1,
TFF1, STC1, RETSAT, ANXA5, DEFB1, TLR4, ID1, DDIT4, ARHGAP32, HSPA8, DAXX, SPINK4, MGST3, P2RY14, FLI1, COBL, TST, SOD2, IKZF1, TKT, DDAH2, MYB, SCD, SELE, PRDX1,
GABRP, RIPOR2, LETMD1, ASPN, XYLT1, COL9A3, CARMIL1, LDB2, CXCL5, CASP10, TRIM22, CAMLG, FN1, ALDH1A1, MYLK, RPL8, ISLR, CLMN, ATP8B4, NUPR1, ATP10D, CLDN10, EIF4B, PBX3, MMP7,
MEF2C, GCNT3, EMCN, HEBP2, MAP7, UQCRC2, KRT18, GULP1, COL15A1, CANX, ISG20, KLHL24, MCL1, SCN3A, SCNN1A, TSPAN8, RTL8C, ANG, TSG101, DLK1, OLFML1, OLFM4, FGF13, CIAO3, GRK5,
ABLIM1, CLCA1, MAMLD1, SERPINA3, RPS5, SELENOP, RPL3, EIF2S3, MFGE8, NUSAP1, CPT1A, ACVR1B, DHCR7, MMP3, JMJD1C, VAT1, NOP53, TNFRSF11B, PTGER4, HSPA6, PGD, PCCA, ARMCX1, MPHOSPH8, CSTA,
VAMP8, MARCKS, IPO7, KLF2, PELI1, KLF4, VCAN, GMDS, MAGI2, DNMBP, WASHC4, SAT1, EEF2, TCTN3, KLF6, DKK3, JCHAIN, LITAF, RUBCNL, FADS3, RALB, HSPB1, ADGRE5, CAMK2N1, PLA2G2A,
TOB2, CRIP1, KCNJ2, SPOCK1, DPYSL2, DEPP1, ADIRF, DHRS7, FUCA1, ADAMTS1, ID3, OXA1L, RPS16, LHFPL6, SIRT3, ANKRD28, CRP, RPL29, GCC2, STK39, EIF5A, SERPINE2, NKX3-1, HEPH, CLDN7,
SLC25A6, NID1, RPL13, HSPA1A, CES1, RARRES1, CPD, ACKR3, RHOB, IGF1, CRYAB, BTG1, AQP1, CCN2, KRT14, IGFBP5, HGF, AKR1A1, GRAMD2B, TSC22D3, F13A1, FTO, EFNA1

Gene set: Ornidazole
